# AZD-7648_NCI-H460

Organism: Homo sapiens
Source: Harmonizome dataset Tahoe Therapeutics Tahoe 100M Perturbation Atlas
Set type: drug perturbation
Association: gene-drug perturbation associations by differential expression of gene following drug perturbation
Measurement: gene expression by RNA-seq

AZD-7648 perturbation in NCI-H460 cell line (Tahoe Therapeutics)

Increased expression (100):
RPS6, GAPDH, VIM, HSP90AA1, RGS2, RPS3, TMSB10, RPS12, NPM1, DST, MT2A, RPS8, HSP90AB1, PTMA, SH3KBP1, EPB41L3, GPRC5A, RPL26, RACK1, PRRC2C, PITPNC1, NAP1L1, ATP2B1, RPS19, SLC2A3,
HSPD1, HSP90B1, CXCL8, RPL37A, RPL12, RPL19, PSD3, RPS4X, GRAMD1B, RPL36, SMOC1, PM20D1, LOC102724023, EIF1, RPS23, CALM1, RPS17, IGFBP3, PABPC1, RPL32, LDHA, RPL23, YBX3, HSPA8, PCBP2,
ESYT2, RAB3B, RPL18, APLP2, IFIT3, SRGAP1, GOLGA4, KYNU, ZSWIM6, PDE10A, EFNA5, SLC38A2, DYNC1H1, HNRNPA2B1, RPS2, RPS27, ATP1B3, EEF1G, TPM3, SET, SRGN, ASTN2, NFE2L2, DUSP4, KTN1,
BNIP3, EZR, NR4A2, TNFAIP3, CTIF, RPS14, EIF3A, TBXT, CENPF, BNIP3L, RPL31, RPL5, SRRM2, SLC2A13, RPL9, GOLGB1, RPL17-C18orf32, FLNB, RPL11, PDIA6, RPL37, RPS29, TGFBR1, B2M, RPL7

Decreased expression (100):
- FN1 (fibronectin 1)
- PDE4D (phosphodiesterase 4D)
- SMYD3 (SET and MYND domain containing 3)
- CYP1B1 (cytochrome P450 family 1 subfamily B member 1)
- COL5A2 (collagen type V alpha 2 chain)
- NALF1 (NALCN channel auxiliary factor 1)
- PDE3A (phosphodiesterase 3A)
- CD55 (CD55 molecule (Cromer blood group))
- PLCB1 (phospholipase C beta 1)
- NAMPT (nicotinamide phosphoribosyltransferase)
- TXNRD1 (thioredoxin reductase 1)
- PTPN12 (protein tyrosine phosphatase non-receptor type 12)
- DPP10 (dipeptidyl peptidase like 10)
- AGAP1 (ArfGAP with GTPase domain, ankyrin repeat and PH domain 1)
- RBMS3 (RNA binding motif single stranded interacting protein 3)
- NCKAP5 (NCK associated protein 5)
- SEMA3A (semaphorin 3A)
- CACNA2D3 (calcium voltage-gated channel auxiliary subunit alpha2delta 3)
- ADAMTS6 (ADAM metallopeptidase with thrombospondin type 1 motif 6)
- PALLD (palladin, cytoskeletal associated protein)
- TRIO (trio Rho guanine nucleotide exchange factor)
- PTGR1 (prostaglandin reductase 1)
- FNDC3B (fibronectin type III domain containing 3B)
- HSPA5 (heat shock protein family A (Hsp70) member 5)
- WARS1 (tryptophanyl-tRNA synthetase 1)
- ADGRB3 (adhesion G protein-coupled receptor B3)
- TENM3 (teneurin transmembrane protein 3)
- WSB1 (WD repeat and SOCS box containing 1)
- GNGT1 (G protein subunit gamma transducin 1)
- IGF1R (insulin like growth factor 1 receptor)
- AUTS2 (activator of transcription and developmental regulator AUTS2)
- SEMA3D (semaphorin 3D)
- PCBP3 (poly(rC) binding protein 3)
- AKR1C1 (aldo-keto reductase family 1 member C1)
- OSMR (oncostatin M receptor)
- SLC7A11 (solute carrier family 7 member 11)
- NCOA7 (nuclear receptor coactivator 7)
- NTN4 (netrin 4)
- SPAG9 (sperm associated antigen 9)
- PDE1A (phosphodiesterase 1A)
- MTHFD1L (methylenetetrahydrofolate dehydrogenase (NADP+ dependent) 1 like)
- ABCC2 (ATP binding cassette subfamily C member 2)
- TPM4 (tropomyosin 4)
- ZFHX3 (zinc finger homeobox 3)
- TGFBI (transforming growth factor beta induced)
- BCAS3 (BCAS3 microtubule associated cell migration factor)
- MDM2 (MDM2 proto-oncogene)
- AOPEP (aminopeptidase O (putative))
- EXT1 (exostosin glycosyltransferase 1)
- ADGRD1 (adhesion G protein-coupled receptor D1)
- AKR1C2 (aldo-keto reductase family 1 member C2)
- MAP3K20 (mitogen-activated protein kinase kinase kinase 20)
- MFSD12 (major facilitator superfamily domain containing 12)
- ALDH3A1 (aldehyde dehydrogenase 3 family member A1)
- SOX6 (SRY-box transcription factor 6)
- SPOCK1 (SPARC (osteonectin), cwcv and kazal like domains proteoglycan 1)
- DCLK2 (doublecortin like kinase 2)
- PARP4 (poly(ADP-ribose) polymerase family member 4)
- THSD4 (thrombospondin type 1 domain containing 4)
- NRCAM (neuronal cell adhesion molecule)
- RPH3AL (rabphilin 3A like (without C2 domains))
- ITGBL1 (integrin subunit beta like 1)
- CLIP1 (CAP-Gly domain containing linker protein 1)
- DDX60 (DExD/H-box helicase 60)
- STEAP1B (STEAP family member 1B)
- SCN3A (sodium voltage-gated channel alpha subunit 3)
- ABLIM1 (actin binding LIM protein 1)
- LSAMP (limbic system associated membrane protein)
- TMTC2 (transmembrane O-mannosyltransferase targeting cadherins 2)
- LGALS3 (galectin 3)
- TTC28 (tetratricopeptide repeat domain 28)
- ZMYND8 (zinc finger MYND-type containing 8)
- CDH13 (cadherin 13)
- PAPSS2 (3'-phosphoadenosine 5'-phosphosulfate synthase 2)
- SLC25A37 (solute carrier family 25 member 37)
- KDM3A (lysine demethylase 3A)
- TENM2 (teneurin transmembrane protein 2)
- PRG2 (proteoglycan 2, pro eosinophil major basic protein)
- RIGI (RNA sensor RIG-I)
- OLFML2A (olfactomedin like 2A)
- GRB10 (growth factor receptor bound protein 10)
- DISP1 (dispatched RND transporter family member 1)
- SOD2 (superoxide dismutase 2)
- MEGF6 (multiple EGF like domains 6)
- AFG2A (AAA ATPase AFG2A)
- NPEPPS (aminopeptidase puromycin sensitive)
- IMMP2L (inner mitochondrial membrane peptidase subunit 2)
- GNB1 (G protein subunit beta 1)
- TMX4 (thioredoxin related transmembrane protein 4)
- UBE2H (ubiquitin conjugating enzyme E2 H)
- MAML2 (mastermind like transcriptional coactivator 2)
- EYA4 (EYA transcriptional coactivator and phosphatase 4)
- FRY (FRY microtubule binding protein)
- PBX1 (PBX homeobox 1)
- CUX1 (cut like homeobox 1)
- UGDH (UDP-glucose 6-dehydrogenase)
- LRRFIP1 (LRR binding FLII interacting protein 1)
- KCNE4 (potassium voltage-gated channel subfamily E regulatory subunit 4)
- AHR (aryl hydrocarbon receptor)
- QPCT (glutaminyl-peptide cyclotransferase)
